Organism: Homo sapiens
Source: Enrichr library L1000 Kinase and GPCR Perturbations
Set type: genes differentially expressed after knockdown, knockout, mutation or overexpression of the named gene
Resource: https://clue.io/

Up-regulated or higher (300):
HCAR3, RBM17, ZNF493, CNTRL, COL4A3, FSCN2, ZNF304, KCNB2, ADGRE1, LRP1, KCNB1, VPS9D1, TMEM165, EMP2, ZNF835, CHRNE, ZNF394, SCNN1D, H2AC4, CSTA, HRH2, BTAF1, GIPR, CNR1, TEX41,
ZMYM1, CCDC51, EDA2R, ST13, PEX12, DLGAP4, CEP70, MAP1LC3B, C13ORF41, TMC7, CETN3, FBLN2, ZNF446, DCLK2, NTF3, OPN1SW, RALGPS1, HBEGF, BLM, SHH, CEND1, MYCT1, SOX14, ASCL3, NPR3,
PTPN1, MED12, UBXN1, SNCAIP, RASAL2, ZNF606, LGI2, SMIM7, ADTRP, F10, CDH8, CCDC181, OR2H2, RFPL1S, NOX5, BRS3, GOLGB1, NUP37, ZNF471, FUZ, LPCAT4, BICRA, CEP83, ADGRV1, KCNJ4,
IGSF9B, RBP4, CYP2B6, ALK, RNASE2, CACNA2D1, DOK2, ZNF250, RNF17, GARRE1, GPR19, SELL, ANKRD26, MXD4, CARTPT, NIPBL, NDUFAF7, TRIM10, CHPF, DHX34, TRIM24, MCRS1, ENPP4, FAM131A, PCDHGA9,
A4GNT, SMG7-AS1, NEUROD4, EXTL1, PLCB2, PCDH11Y, FGF20, USP34, GP6, CNOT4, SESN1, TTC12, MIP, TNN, BAIAP2, CD5, HIF3A, RNASET2, XRCC2, BTN2A3P, GRK4, ABCA11P, ZCCHC14, OLFM1, PAN2,
CUL7, CARF, AKAP17A, APC2, ARMCX1, SOX18, ZNF529, FAM135A, BMP3, KCNV1, GALNS, OSBPL2, CHEK1, RSRC2, KLHL35, SLC22A17, SPINT3, AGGF1, MS4A4A, GFI1, WNT16, CST2, CBX8, PRKCE, NPY2R,
TUBA3C, SPINT1, PHF20L1, PEG3, MPP1, DTNB, GHR, TPX2, TBX6, ACVR1, TRPC6, MAML3, ZXDB, BCL2, TRIM48, COQ8B, RPS2P45, EXOC7, NR4A1, ARPIN, BMP15, RPS6, CIC, PDE6D, BZW1,
EIF4A2, DLG4, CEACAM3, ENPP1, EPN1, GIT2, CALCR, SLC26A1, BIN3-IT1, EXOC2, NUDT13, ADAMTS7, PCDH1, GAD2, H4C1, KCNK5, RAB3GAP1, ZNF14, PLXNB3, KCNIP2, ENTREP2, GPX5, EDIL3, SPRY4, HGC6.3,
H2BC15, ORC3, ING4, AP2S1, AMZ2, OLIG2, HNRNPA3, RECK, PPBPP2, BDKRB1, DLGAP2, ZNF665, TP53BP1, UCP1, H2BC3, CALY, APOC3, KRTAP1-1, ZNF430, RIMS2, GUCA1A, RNF122, TCTN1, KIAA1654, ZFP2,
NDRG1, ZNF235, MGAM, RBMY2FP, ZC3H7B, RFXAP, KIF13A, RS1, KRTAP2-4, RSL24D1, PNPLA2, BACE1, ZNF500, MT3, KIF4A, RGS7, DKK2, ZDHHC17, GLA, KCNK13, ADD2, NEU2, FRAS1, ZNF202, EDA,
ELOA2, TK2, IFNA14, MRE11, REX1BD, REPS1, PCDHA3, EXT1, PIGN, HADHB, TUBA3D, ASIC4, RPA4, CBX3, THTPA, RMC1, ELAC1, HIP1, FEM1B, RNF24, E2F5, PNISR, PLEKHF2, ACAD10, SLC4A7,
CAV3, FAM169A, TIMP2, BRAF, MED7, PGLYRP1, MTOR, LOC100294145, CACNB2, EFS, EVX1, ZNF345, FBXW10B, VPS13C, NBR2, MAPK8, BBS9, CAAP1, AP4M1, GNGT1, TSPY1, UBE2D3, FLT4, ARB2A, FMR1

Down-regulated or lower (300):
ABCF2, ABITRAM, ADAM10, ADAM18, ALDH1B1, ANAPC2, ANAPC5, ANPEP, AOC2, APOC4, ARL15, ASMT, ATXN3L, ATXN7L1, AVP, B2M, BAIAP2L2, BAP1, BCL7A, BMP8B, BMS1, BRD2, BRF1, BSPRY, BTN2A2,
BZW2, C10orf88, CACNG1, CAMK4, CASC3, CASKIN2, CCDC40, CCDC70, CD72, CD96, CDC20, CEMIP2, CENPA, CENPN, CENPO, CEP350, CEP55, CGREF1, CHAD, CHCHD3, CHRM4, CHRNA3, CHRNB3, CHUK, CLCN1,
CLDN14, CLN6, CMA1, CNNM1, COQ3, COQ7, CRTAM, CRY2, CYP3A43, CYP51A1, DCAKD, DCLRE1B, DCX, DENND4B, DLL3, DPF2, DPP3, DRC11, DRG2, EFCAB6, EGLN1, EIF5A2, ELF3, ELK4, ELL2,
ELOVL1, ELOVL2, ENDOG, EPRS1, ERC1, EVPL, EYA3, FAAP100, FAIM2, FAM50B, FAM76A, FAT1, FBXL8, FCGR1A, FDPS, FGF22, FGF3, FKBP15, FNDC8, FOXD3, GABRA6, GAL3ST1, GAMT, GART, GBP1,
GCLM, GDNF, GLE1, GNG12, GOLIM4, GPATCH1, GPR135, GTF2A2, GTF2E1, H2AP, HACD1, HCRTR1, HGD, HIF1AN, HLA-DRB4, HLA-E, HLA-F-AS1, HMGA1, HMGB1, HMGCL, HMGXB3, HMOX2, HTR1D, IFNA6, IGLV6-57,
IKBKE, IL3, INCENP, INSL6, INVS, IPO8, IRF4, ITGAL, JAK3, JCHAIN, JPH2, JPT2, KAT8, KCNAB2, KCNH1, KCNMB2, KPNA3, KRT33B, KRT35, KRT76, KRT8P12, KSR1, LAX1, LBR, LDLR,
LOC100128640, LOC100131298, LOC729799, LPAL2, LYN, LYRM1, MAT2A, MCM10, MDC1, MECR, MED21, MFAP3, MFAP5, MISP, MKS1, MLXIPL, MT1X, MTF1, MTHFSD, MTMR1, MTMR8, MUSK, MYBPC2, MYH13, MYH3,
NAA35, NCKAP1, NCOA4, NELFB, NFKBIB, NHEJ1, NIPSNAP1, NKX6-1, NMUR1, NOC3L, NPAS1, NPAS3, NPLOC4, NRDC, NRF1, OR2H1, OR2J2, PACC1, PAFAH1B2, PAK1, PARD6B, PBOV1, PDE4D, PDPR, PDXK,
PEF1, PGD, PIK3C2G, PIN1P1, PKP4, PMS2P3, PNPO, PODXL2, POLR1G, POLR3F, POTEKP, PPP2R5B, PPY2P, PRDM16, PRR3, PRR5, PRSS23, PSG9, PSMB8, PSME3, PVR, PYGM, PYGO1, QPCTL, QSER1,
QTGAL, RAB1B, RAD51C, RAX, RFPL2, RHBDD3, RNF123, RNF2, RNPEPL1, RPL36A, RPS3A, RRAGA, RRS1, RSRC1, RUNX2, RXFP3, SBF1, SDHC, SECISBP2, SEPHS1, SHMT1, SIGMAR1, SKP2, SLC13A4, SLC22A4,
SLC25A42, SLC39A9, SMARCD3, SNF8, SOX5, SP140, SSR1, SSR2, SSTR1, ST8SIA5, STAB2, STUB1, SUMO4, SURF2, TANC2, TCF3, TEDAR, TEKT2, TES, TEX30, THOC5, TIMM17A, TIMM44, TJP2, TNP1,
TOM1L1, TOMM20, TOP3A, TRBC2, TSKS, TSPAN4, TSR1, TSR3, TUBA1A, TYMS, TYW2, UBE2C, ULBP1, VEGFC, VIL1, VPREB1, VPS26C, VWA8, YARS2, ZBP1, ZBTB6, ZNF23, ZNF484, ZNF592, ZNF609

Set: KCNJ11 knockdown 96h HA1E
